Gene list: NVP-BHG712_NCI-H1573
Species: Homo sapiens
Database: Harmonizome dataset Tahoe Therapeutics Tahoe 100M Perturbation Atlas
Description: NVP-BHG712 perturbation in NCI-H1573 cell line (Tahoe Therapeutics)
Set type: drug perturbation
Association: gene-drug perturbation associations by differential expression of gene following drug perturbation
Measurement: gene expression by RNA-seq

Increased expression (100):
LOC112694756 TXNRD1 FAM13A CYP24A1 ERO1A GCLC MT2A HSP90AA1 SMAD3 ENO1 GRAMD1B RNF213 LDHA ANKRD11 HSPA8 ARRDC3 NFKBIA NAMPT DDX5 CAV1 MKI67 PLEC ITGB1 RPS3 ANXA2
PRRC2C PDE4D TBC1D22A SMYD3 KTN1 SRRM2 PM20D1 GPRC5A CXCL8 LRBA SON MYOF DDX17 DSPP TES HDLBP YBX3 ZNF292 ZMYND8 HSP90AB1 ATP11A NTSR1 P4HA1 TPI1 IGFBP3
SF3B1 PGK1 EFNA5 AHNAK2 ASPH TPM3 BDP1 EPAS1 NIPBL EIF4H LGALS12 KRT18 LANCL2 HNRNPU RALGAPA2 HSPD1 FAT1 DYNC1H1 CALM1 CAV2 FOXP1 MT1X LAMA4 CSDE1 AHNAK
KRT7 RBM25 THSD4 PLOD2 YWHAZ BIRC3 DST GSTP1 DOCK5 IRS2 SEC61G SEMA4B CTNNA1 CSNK1A1 TPD52 SPTBN1 EIF2AK2 LAMB3 FAM107B GBE1 HNRNPA2B1 REL NFKB1 AFDN EGFR

Decreased expression (100):
- GAPDH (glyceraldehyde-3-phosphate dehydrogenase)
- TPT1 (tumor protein, translationally-controlled 1)
- INTS6 (integrator complex subunit 6)
- MCL1 (MCL1 apoptosis regulator, BCL2 family member)
- PTMA (prothymosin alpha)
- TMSB10 (thymosin beta 10)
- S100A10 (S100 calcium binding protein A10)
- RPS25 (ribosomal protein S25)
- WASF2 (WASP family member 2)
- RPS23 (ribosomal protein S23)
- PDLIM5 (PDZ and LIM domain 5)
- NABP1 (nucleic acid binding protein 1)
- CAPZA2 (capping actin protein of muscle Z-line subunit alpha 2)
- FTL (ferritin light chain)
- RPS24 (ribosomal protein S24)
- EGR1 (early growth response 1)
- ZSWIM6 (zinc finger SWIM-type containing 6)
- PATJ (PATJ crumbs cell polarity complex component)
- RAB7A (RAB7A, member RAS oncogene family)
- FBXO11 (F-box protein 11)
- VCL (vinculin)
- P4HB (prolyl 4-hydroxylase subunit beta)
- MYO1D (myosin ID)
- RPS29 (ribosomal protein S29)
- MAP3K13 (mitogen-activated protein kinase kinase kinase 13)
- RPS6 (ribosomal protein S6)
- FUS (FUS DNA/RNA binding protein)
- PTPRM (protein tyrosine phosphatase receptor type M)
- CAMTA1 (calmodulin binding transcription activator 1)
- POLR2A (RNA polymerase II subunit A)
- CEACAM6 (CEA cell adhesion molecule 6)
- PHLDB2 (pleckstrin homology like domain family B member 2)
- EIF1 (eukaryotic translation initiation factor 1)
- UBC (ubiquitin C)
- KDM3B (lysine demethylase 3B)
- NSUN6 (NOP2/Sun RNA methyltransferase 6)
- VMP1 (vacuole membrane protein 1)
- ASH1L (ASH1 like histone lysine methyltransferase)
- HOMER1 (homer scaffold protein 1)
- RPS8 (ribosomal protein S8)
- ATG7 (autophagy related 7)
- HERC4 (HECT and RLD domain containing E3 ubiquitin protein ligase 4)
- SPIRE1 (spire type actin nucleation factor 1)
- RABGEF1 (RAB guanine nucleotide exchange factor 1)
- ARIH1 (ariadne RBR E3 ubiquitin protein ligase 1)
- USP34 (ubiquitin specific peptidase 34)
- SEC31A (SEC31 homolog A, COPII component)
- RPLP2 (ribosomal protein lateral stalk subunit P2)
- RPS11 (ribosomal protein S11)
- RCOR1 (REST corepressor 1)
- IER3 (immediate early response 3)
- GSK3B (glycogen synthase kinase 3 beta)
- RPS15 (ribosomal protein S15)
- BAIAP2L1 (BAR/IMD domain containing adaptor protein 2 like 1)
- MYO1E (myosin IE)
- CYSTM1 (cysteine rich transmembrane module containing 1)
- TRAF3 (TNF receptor associated factor 3)
- RPL31 (ribosomal protein L31)
- PPIB (peptidylprolyl isomerase B)
- RPS16 (ribosomal protein S16)
- FAM193A (family with sequence similarity 193 member A)
- KCNMA1 (potassium calcium-activated channel subfamily M alpha 1)
- ZKSCAN1 (zinc finger with KRAB and SCAN domains 1)
- CATSPERB (catsper channel auxiliary subunit beta)
- RPL8 (ribosomal protein L8)
- CCNI (cyclin I)
- SLC9A1 (solute carrier family 9 member A1)
- ZNF609 (zinc finger protein 609)
- RAB1A (RAB1A, member RAS oncogene family)
- TMEM184B (transmembrane protein 184B)
- UBE2B (ubiquitin conjugating enzyme E2 B)
- MAGT1 (magnesium transporter 1)
- TUFT1 (tuftelin 1)
- ENSA (endosulfine alpha)
- SETD5 (SET domain containing 5)
- RPLP1 (ribosomal protein lateral stalk subunit P1)
- N4BP2L2 (NEDD4 binding protein 2 like 2)
- COG5 (component of oligomeric golgi complex 5)
- AGO3 (argonaute RISC catalytic component 3)
- UPP1 (uridine phosphorylase 1)
- MCU (mitochondrial calcium uniporter)
- HILPDA (hypoxia inducible lipid droplet associated)
- MAP1LC3B (microtubule associated protein 1 light chain 3 beta)
- HMGA1 (high mobility group AT-hook 1)
- ATP5MG (ATP synthase membrane subunit g)
- GOSR2 (golgi SNAP receptor complex member 2)
- SLC20A2 (solute carrier family 20 member 2)
- KRT8 (keratin 8)
- AGR2 (anterior gradient 2, protein disulphide isomerase family member)
- ADAM32 (ADAM metallopeptidase domain 32)
- SETX (senataxin)
- RPL36A (ribosomal protein L36a)
- CD163L1 (CD163 molecule like 1)
- PABPC1 (poly(A) binding protein cytoplasmic 1)
- CUX1 (cut like homeobox 1)
- SCD (stearoyl-CoA desaturase)
- KIAA1217 (KIAA1217)
- AKR1C1 (aldo-keto reductase family 1 member C1)
- ELF2 (E74 like ETS transcription factor 2)
- TMBIM1 (transmembrane BAX inhibitor motif containing 1)
